Organism: Homo sapiens
Source: Enrichr library Sciplex Drug Perturbation Signatures 2025
Set type: genes differentially expressed after treatment with a drug or compound
Resource: https://jaspar.elixir.no/

Up-regulated or higher (500):
PRKCI, UNK, IL1R1, FN1, NEDD4, GABARAPL1, NSMCE2, CDK13, SEL1L3, ITGA10, PRTG, CUX1, MGAT5, FAF2, LTBR, EIPR1, ADAM17, WNK1, LGSN, ZNF217, SRGN, SLC7A11, RBMS1, TCP11L2, ALCAM,
LRP1B, LITAF, SLC30A9, FCHSD2, CNPY3, SLC22A23, RNF24, PLPP2, SLC2A3, ACYP2, PACS1, PPA2, MAP2K5, VEZT, TAF15, LINGO2, ARHGEF3, GPT2, WWOX, HOMER2, PAN3, CEP290, KLHL5, CMIP, VPS35L,
ABL1, ADCY9, OPHN1, AKT3, VAC14, PON2, ARHGAP26, PCMTD1, ARFGEF2, PCDH9, DOCK4, TMEM135, ULK2, ATP6V0D1, BBS9, SPINT2, TNFSF15, SLC36A4, TAX1BP1, PHF14, ARHGEF28, ABCG1, ERBB3, MARCHF6, CAMK2D,
SOS1, HSD17B14, DDB2, TAOK3, SBNO1, BCL2L13, TANK, SREK1IP1, MFGE8, TUBG2, ZCCHC7, CYSTM1, RBMS2, CAPN8, RFX3, YTHDF2, TIGAR, SCAMP5, PAIP2, DDIT3, DNAH14, SLC38A1, NCOA6, TANC2, PER2,
CD109, VMP1, SMYD3, SERINC3, IDI1, TMEM156, DNPEP, GLS2, JUP, DAPK1, PIBF1, COP1, MIB1, ARB2A, TOM1L2, CACNA1D, LURAP1L, PLEKHH2, CMTM8, CYB5B, PLCXD3, SMAD2, YARS1, CPEB4, GNPAT,
GDPD1, FER, GMPS, SLC23A1, CEACAM1, WDR72, RPS9, RNF115, PTPRJ, SUFU, SRGAP1, ADAMTS10, EPHX1, ITSN2, MBTPS1, CLIP2, CAPN7, NCKAP1, RERG, GDF15, MLLT10, RAD17, ABCC3, ATP1B3, PATJ,
NBEAL1, ELOF1, STIM1, CNOT4, SUPT5H, NPLOC4, TPM4, WDFY2, EIF4G3, PLPP1, RALGAPB, ARHGAP32, WIPF1, GCNT2, TOP6BL, PHLDB2, TACC2, ZNF609, DNAAF9, BAX, GNAI1, SLA2, DCP1A, BAIAP2L1, EPHA2,
TXNRD1, MACROD2, GSR, SEMA3C, FCGBP, SMOC1, TNFRSF10D, TRIO, PTPN3, ARL15, RICTOR, SFTPA2, PFKP, PIEZO2, STAT3, PCED1B, DRC8, UBE2H, SLC1A5, EPS8, ATXN3, CAPN2, NTN4, PDK4, ETNK1,
SGPP1, MLPH, DSTYK, PTGR1, DNAJB14, FBXO33, ASPH, LARP4, CLU, PPP1R9A, NTS, CHD9, PCNX2, CSNK2A2, LRPPRC, MTMR6, VSIG10, CACNA2D1, GRB14, NR2C1, PIGN, YAP1, NRIP1, ARHGAP18, HIP1,
HIBCH, RBM39, EIF2AK2, RARRES1, DNASE1, CALU, NUMB, ERMP1, DHRS3, CNNM2, ANO6, KYAT1, SERINC1, GIPC1, ABHD3, HERC1, RNF145, FHIT, EZH1, FGA, HIF1A, BICDL1, RPH3AL, PRKN, PPCDC,
TNKS2, BICC1, VRK2, NRG1, ELF2, SYTL2, TXN2, ZKSCAN1, SLC7A5, SKP1, ATP1B1, GCC2, SLC38A2, SLC25A21, NAPEPLD, CNNM1, ARF4, COG5, PPP4R3A, IKBKB, N4BP2L2, ZER1, ZFP36L1, CP, KDM5B,
SERPINE1, BMPR1B, UTP18, MBD4, KIAA0319L, MMAB, ERC2, POC1B, SREBF2, RIN2, PLSCR4, RORA, MKLN1, EHBP1, STT3B, NBAS, EPC1, ZBTB20, BCL6, GOLM1, EXOC6B, BCAS3, DPYSL2, BIRC6, RALGAPA1,
TNFRSF10B, ANKH, ZSWIM7, DENND4A, SESTD1, SNX13, SEMA4D, PHKA1, MTHFD1L, THSD7A, ABI2, CCNY, FNDC3B, LRRC28, ENSA, BABAM2, CTSL, SMC6, GCLM, FOSL1, UNC13A, LRP10, HEATR5A, TMEM63A, AKAP9,
IRS2, CLIP4, OS9, SNX9, USP36, KTN1, CTPS1, MGLL, SYT1, NR1D2, FYCO1, TRA2A, FGG, MCPH1, CLIP1, PCDHB16, GPRC5A, ECHDC2, FGD6, SATB2, SQSTM1, EGFR, THSD4, AVL9, TAF2,
NRAS, BMPR2, CYP24A1, PHF21A, GSK3B, CHGB, PSME4, SERPINB1, SETBP1, RPS6KA3, CXXC5, GULP1, SDCCAG8, MUC5B, ANK3, ZMIZ1, SNRNP200, MYO5C, LRRC23, ZFC3H1, BMPR1A, JAK1, KLHL24, GEN1, THRB,
SNAP29, RSF1, MAGI2, BPTF, VAMP2, GNE, SLMAP, PIK3CA, EXOC3, BMERB1, RERE, R3HDM2, NFAT5, ATF7IP2, NBEA, SAMD8, DDIT4, NR4A1, KIF23, CARS1, FRMD3, CUEDC1, AKR1B1, ABCC4, CWC25,
TUSC3, NRP1, SLC35E3, JMJD1C, BCAS1, ANKRD11, FBXO16, STAT5B, TMEM87B, ATE1, UQCC1, PON3, ASXL2, CST3, SEC31A, CCDC97, BLTP3A, PICALM, MBNL2, CTDSPL2, ITGAV, C1RL, TNS3, ATM, FOSB,
XPOT, PTP4A1, PYGO1, VPS54, IQGAP2, NEMF, AVPI1, PAQR5, TTC28, MIA2, NQO1, WRN, ARIH1, KRIT1, STRBP, EGR1, PTP4A2, ANKRD17, CTSD, PGRMC2, SGMS1, CAMK1D, GBE1, LRMDA, PLEKHA5,
AGFG1, PLPP3, LGR4, SFXN5, RIOK3, BTRC, ZMYND11, NONO, DHX40, VASP, ELMO1, SH3KBP1, RBFOX3, NBPF12, NPAS2, CYP27C1, NAP1L1, DNAJC7, ST6GAL2, GPCPD1, COX11, TMEM123, SARAF, DENND6A, USP34,
SMIM14, FCHO2, TRIM56, ITM2C, INPP5K, ABHD18, CDC42BPA, ATP9B, HPS3, ARHGAP24, MDM2, PTPRK, EEA1, SUPT3H, ASAP1, CNTNAP3, CNTNAP3B, FILIP1, FRY, APP, POF1B, WWTR1, UTRN, SENP6, HOOK3

Down-regulated or lower (500):
KMT2A, GNB1, COX8A, MTUS1, UBP1, PARPBP, XPO1, TFDP2, RPL39, TGM2, DCTN1, RPS2, ROCK2, KDELR1, RSL1D1, HUWE1, ANXA2, PTPRA, KRT8, ANXA4, MGST1, ST3GAL5, PRRC2B, AKAP11, ATXN2,
RBFOX2, RAB10, TCF12, PDE4B, DOCK1, HSPD1, NLK, HSP90B1, CAVIN1, FLVCR1, PRKDC, BRCA1, SIL1, SHANK2, ATP2B1, TUBA1B, HIBADH, CPSF3, ANXA8L1, PTGES2, DAD1, YWHAE, MASTL, RPLP2, CSE1L,
GALNT1, AOPEP, CD44, ZRANB3, CSGALNACT1, CCND1, FGFR1, SMG6, ENO1, SEC24D, TPX2, PTGES3, PSMD1, KAT6B, ARHGDIA, KPNA6, MYH10, POLR1A, DDX56, COMMD1, RPL12, CENPP, USP37, PFN1, SWAP70,
SLC35F3, SLC3A2, DIAPH3, MICU1, SUCLG1, CERT1, DGKD, LIMCH1, EPN2, ATP2A2, TPR, RPL3, MAST2, TAGLN2, NSRP1, FAM107B, SMIM44, LAMA5, EIF4G1, PTPN12, HM13, WDHD1, TOMM40, SNRPB, HSP90AA1,
STK39, TAF1, NCOA2, NCAPD2, FAM20B, DHX37, ERC1, PLD3, RNASE12, NUP62, PTPRM, EIF3H, ALDH3B1, ACOT7, RFX2, PLEKHA7, CTBP2, NTRK3, RNF138, FNBP4, S100A11, KMT2C, PRKCA, LRP8, MAP2K4,
GSTP1, USP8, ARID1B, CAPNS1, ACBD5, FAT1, DIDO1, HNRNPUL1, AKR1C3, MGST3, MYO10, DIAPH2, RPS6, MKI67, APLP2, CMSS1, SNRNP70, HDLBP, NUP155, KYNU, XRCC5, TVP23B, ATP5F1B, BTBD7, PTEN,
SLC4A4, KIF14, RNF19A, DHDDS, PHACTR4, RC3H1, FOXJ3, ROCK1, ISG20L2, RPLP1, FLNB, RPLP0, NEB, LARP1, PUS7, EHMT1, CA12, PLAA, BUB1, KSR1, UBR4, DIS3L2, TMSB10, RPL23A, KRT7,
LIN52, PDE3A, TUBB, SIK3, DIP2B, EML4, GLDC, RNASE3, IMMP2L, VCAN, DNAJC10, ATP8B1, AP2B1, AK1, NCOR2, RAD23B, WDR44, PDE4D, MCU, SP3, SLC12A2, LOC112694756, EIF6, EIF3B, ESF1,
MCM7, NAV1, POLA1, AKR1C2, EEF1D, ADCY8, CLPTM1, UBA2, MFHAS1, TMTC2, LARGE1, RABAC1, PDIA4, LIMS1, NPRL3, NCOA7, RPS29, NEO1, CEP128, RBBP8, PDIA6, FRMD5, RPN2, MTDH, VPS72,
AGR2, UBA1, HNRNPU, MCM4, CLN6, MACROH2A1, GLG1, PPM1G, NRCAM, AGPAT5, CCDC88A, SSR4, PCSK5, CEMIP2, TRIM37, LARP4B, LCLAT1, KIRREL3, MATR3, VPS13A, WWC1, RSPO3, WWP2, COL27A1, DOCK10,
GAPDH, NAV3, GLI2, PKP4, UBE2D2, PLCB4, BRI3BP, FTO, RPS21, VDAC2, TPI1, EGLN1, FAM120AOS, SCARB2, PTCD3, CDC42BPB, RPL10A, RREB1, TRIM24, CEP55, SPATS2, PARD3, EMC10, SEC62, MYO19,
CCT3, SBF2, SNRPA, PUM3, KRT81, RBM3, CENPF, JPT1, NOL10, RAPGEF1, PCNT, TMEM120B, SLC27A2, ID1, GRAMD1A, CCND3, NIPSNAP1, TGOLN2, MINK1, SCARA5, SCFD1, CTCF, KNTC1, SEPTIN9, MED13L,
RBL1, PCCA, RABL6, PRRC2C, ACTN4, TOM1L1, TTC21B, AP1S3, MAPK1, MAML2, IGF2BP3, HPCAL1, H2AZ2, RFWD3, MUSK, CCAR1, FAF1, SLC35F5, SON, TOB1, FLNA, AP2S1, PRKAG2, ELL2, RASAL2,
BSG, DCBLD2, SND1, NUP205, ARID4B, RPL30, ZNRF3, POTEF, ARF1, KIF11, RPS12, DNAJC5, TMSB4X, IGFBP3, DSG2, TGFBI, PROC, MLEC, SMAD6, UBE2K, MPRIP, AKAP12, BZW2, UBL4A, AKR1B10,
GRIN2D, TLK1, ILF3, ITGA3, CHKA, CAPZB, TBL1X, EZH2, TM4SF4, S100A4, NEDD4L, ASPM, RPL27A, CCNI, ELMOD3, PDZD8, STIP1, FANCI, ACACA, PKM, CALM2, CPT1A, PDE10A, LIMD1, RPS16,
UGGT1, CDC42SE2, RUVBL2, MCM10, TOP2A, LMNA, NUFIP2, NCKAP5, PDLIM5, DNMBP, TAOK1, RAB3GAP2, EEF2, UGDH, SIPA1L3, PRDX1, BAZ1B, AURKB, PRIM2, LAMB1, ABTB2, ZNF207, KPNB1, BLTP2, AP3B1,
AGAP1, NR3C1, GPC6, RPL19, CNOT10, TPD52, KIFC3, ACIN1, RNF43, ADNP, MYO1E, TBCA, RPS11, USP32, RHOA, DBF4B, RARS1, IQGAP1, KIF13A, ABCC1, GCLC, GALNT14, P4HB, ASAP2, ANAPC5,
HELLS, ANXA1, AXL, GABRB3, SPTBN1, CLIC1, PRR11, NSD3, NVL, UBE2R2, CEP350, QSER1, DNMT1, KRT18, KIF21A, JAG1, RCOR1, PLCH1, TBL1XR1, PBX1, SEMA4B, UBAP2, GNAQ, SMC3, FTH1,
GNPDA1, TCP1, PUM2, EFNA5, RPL15, NUCKS1, LASP1, RRBP1, STK32B, AVEN, DENND4C, PSMB7, ARHGAP21, LSM14A, MUC5AC, RPL28, PPP6R2, KHSRP, CRIM1, PAFAH1B1, AFG2A, PRPF8, FTL, H3-3B, RAB11FIP3,
DLGAP5, NOTCH3, PSMD11, DAG1, EIF3I, TLN1, TRPM7, RACK1, MSH2, TP63, RTN4, ALDH3A1, ATL2, SLC2A13, DDX46, TRIM28, RALY, ABCB10, SH3D19, PLEC, RPS14, NCAPG2, ACTG1, NT5C2, MTCL1

Set: A549 2-METHOXYESTRADIOL 100NM 72H
